LINC00339-ASO_G0218510_AD_06-DEGs
Homo sapiens, Enrichr library FANTOM6 lncRNA KD DEGs

Set type: genes differentially expressed after knockdown, knockout, mutation or overexpression of the named gene
Resource: https://fantom.gsc.riken.jp/6/

Up-regulated or higher (251):
CCDC7, NABP1, CLK2, CCNL2, RTEL1, ZNF107, SLC60A2, UBN2, MLLT10, SDHAP1, LENG8, CLCN5, CSAD, IFFO1, PCNX2, SPRY4-AS1, CAPN10, GLIS1, FAM227A, GUSBP9, RIC8B, SLC16A1-AS1, HDAC4, SNHG26, CENATAC,
CBLB, PCCA, CLK1, MATCAP1, RORA, AFG3L1P, PIF1, TEDC2-AS1, EOLA1-DT, NPIPB5, NR2F2-AS1, CACNB1, LINC00174, HOXA3, GPR157, D2HGDH, PRPF40B, PILRB, GUSBP11, AHSA2P, NUDT16-DT, BMS1P4, ADAT2, SYNGAP1, RASA2,
GPR173, STX1B, MTCO3P12, RNF207, PPP1R12B, CHKB-CPT1B, PARAIL, GOLGA8A, STX1A, SHPRH, LENG8-AS1, CAMKMT, ZSWIM4, PLEKHG5, CLCN6, CROCC, MZF1, KDM4C, FSD1L, ZMIZ1-AS1, ZNF236, FAM86HP, ENGASE, LINC-PINT, MIR222,
FNBP4, WASH2P, ADAMTS6, NSUN5P1, ADAMTSL1, MSH5-SAPCD1, MTND1P23, CEP112, DPF3, CROCCP2, ANKRD36B, KANSL1, AUTS2, FRG1-DT, DHX34, PER3, MAPK8IP3, PVT1, UBE2Q2P1, PABPC1L, EOLA2-DT, SLC38A6, RFX8, ABCC5, PARD3B,
DYNLT2, JARID2, MAN2C1, SLC7A5P1, ZMYM1, STK36, ZFPM2, NLRC5, MDM4, PDXDC2P, NBEAL2, RPSAP52, TSSK3, POLM, ATP8B3, ZNF587, L3MBTL1, MTBP, DMTF1, GNAS-AS1, CCDC14, FTX, CROCCP3, C2CD5, CHKB,
ZNF789, ANKRD36C, NAV2, RUSC1-AS1, LINC01237, SMPD4BP, RSRP1, APBB3, PMS2P3, LINC02076, CLK4, ZNF37BP, PTGIR, SPRED3, SPICE1, MTND6P4, NINL, NAPB, CCNL1, KDM6A, ZNF567, TTLL3, PTBP2, CCDC9B, VPS13B,
SMG1P1, RRP7BP, ANKRD36, LOC101928438, RAD51B, MICU3, CCDC144BP, MIR22HG, GABRE, GOLGA8B, WSB1, TMEM198B, WNK4, ADAM33, ARHGAP26, ADCY4, KYAT1, LOC124900254, RTEL1-TNFRSF6B, WDR27, U2AF1L4, KMT2C, PCGF3-AS1, PRKG1, ULK4,
SDHAP4, TRIM35, C1RL-AS1, SEPTIN7P2, SMG1P3, C1orf220, AGPAT4, DUSP5, ZNF300, MAGI2, GPR132, ARHGEF28, FAM156B, CCNT2, MAP3K14, CORO7, BICRA, STAG3L1, KCNQ5, MSH5, RPL23P2, STAG3L5P, CFAP44, SNHG20, MTND5P11,
TENM4, STARD9, PRDX6-AS1, CACNA1A, UTY, STAG3L5P-PVRIG2P-PILRB, HACE1, AGO4, PLXNB3, EME2, SDHAP2, MIR1282, MALAT1, GPCPD1, DCUN1D2, CEP85L, ZNF536, NEK8, ZNF783, DDHD1, LINC03009, SH2D5, CCDC57, MBD5, ZNF767P,
TRERF1, CLHC1, PDXDC2P-NPIPB14P, THSD4, ZNF692, DZIP1L, GLI4, DOCK4, PRKCE, ZNF407, ZNF471, HOXA6, FLCN, GTPBP2, PMS1, ATE1OSP, SYT1, ZNF292, TMEM63A, RADIL, LINC00106, BNC2, NKTR, NGF, BTBD9,
CORO7-PAM16

Down-regulated or lower (85):
- AARD (alanine and arginine rich domain containing protein)
- ACBD3 (acyl-CoA binding domain containing 3)
- ARPIN (actin related protein 2/3 complex inhibitor)
- ATP5F1E (ATP synthase F1 subunit epsilon)
- BHLHE41 (basic helix-loop-helix family member e41)
- BLMH (bleomycin hydrolase)
- C2orf74-DT (C2orf74 divergent transcript)
- CETN2 (centrin 2)
- CFL1 (cofilin 1)
- CTSK (cathepsin K)
- DBI (diazepam binding inhibitor, acyl-CoA binding protein)
- DCPS (decapping enzyme, scavenger)
- DPM1 (dolichyl-phosphate mannosyltransferase subunit 1, catalytic)
- FAM171B (family with sequence similarity 171 member B)
- FHL1 (four and a half LIM domains 1)
- GSTM3 (glutathione S-transferase mu 3)
- HTR6 (5-hydroxytryptamine receptor 6)
- ID2 (inhibitor of DNA binding 2)
- KRT8 (keratin 8)
- LINC00339 (long independently transcribed non-coding RNA 339)
- MRPS24 (mitochondrial ribosomal protein S24)
- MRPS6 (mitochondrial ribosomal protein S6)
- MSL3B (MSL complex subunit 3B)
- MYL12A (myosin light chain 12A)
- NDUFAF4 (NADH:ubiquinone oxidoreductase complex assembly factor 4)
- NIFK (nucleolar protein interacting with the FHA domain of MKI67)
- NOB1 (NIN1 (RPN12) binding protein 1 homolog)
- NPY (neuropeptide Y)
- NSA2 (NSA2 ribosome biogenesis factor)
- PCDHGB7 (protocadherin gamma subfamily B, 7)
- POLR1D (RNA polymerase I and III subunit D)
- RPL10P9 (ribosomal protein L10 pseudogene 9)
- RPL11 (ribosomal protein L11)
- RPL14 (ribosomal protein L14)
- RPL19 (ribosomal protein L19)
- RPL21 (ribosomal protein L21)
- RPL22L1 (ribosomal protein L22 like 1)
- RPL23A (ribosomal protein L23a)
- RPL23AP57 (ribosomal protein L23a pseudogene 57)
- RPL26 (ribosomal protein L26)
- RPL28 (ribosomal protein L28)
- RPL29 (ribosomal protein L29)
- RPL31 (ribosomal protein L31)
- RPL32 (ribosomal protein L32)
- RPL34 (ribosomal protein L34)
- RPL35A (ribosomal protein L35a)
- RPL36A (ribosomal protein L36a)
- RPL36A-HNRNPH2 (RPL36A-HNRNPH2 readthrough)
- RPL37 (ribosomal protein L37)
- RPL37A (ribosomal protein L37a)
- RPL38 (ribosomal protein L38)
- RPL39 (ribosomal protein L39)
- RPL6P19 (ribosomal protein L6 pseudogene 19)
- RPL7 (ribosomal protein L7)
- RPL7A (ribosomal protein L7a)
- RPL7P9 (ribosomal protein L7 pseudogene 9)
- RPLP1 (ribosomal protein lateral stalk subunit P1)
- RPS12 (ribosomal protein S12)
- RPS17 (ribosomal protein S17)
- RPS18P12 (ribosomal protein S18 pseudogene 12)
- RPS21 (ribosomal protein S21)
- RPS23 (ribosomal protein S23)
- RPS24 (ribosomal protein S24)
- RPS26 (ribosomal protein S26)
- RPS27 (ribosomal protein S27)
- RPS27A (ribosomal protein S27a)
- RPS27AP12 (RPS27A pseudogene 12)
- RPS28 (ribosomal protein S28)
- RPS3 (ribosomal protein S3)
- RPS4X (ribosomal protein S4 X-linked)
- RPS4Y1 (ribosomal protein S4 Y-linked 1)
- S100A4 (S100 calcium binding protein A4)
- S100A6 (S100 calcium binding protein A6)
- SDHC (succinate dehydrogenase complex subunit C)
- SOX4 (SRY-box transcription factor 4)
- TAGLN (transgelin)
- TAX1BP3 (Tax1 binding protein 3)
- TMEM176A (transmembrane protein 176A)
- TNFSF12 (TNF superfamily member 12)
- TNFSF12-TNFSF13 (TNFSF12-TNFSF13 readthrough)
- TUBA4A (tubulin alpha 4a)
- UBE2D4 (ubiquitin conjugating enzyme E2 D4)
- UQCRB (ubiquinol-cytochrome c reductase binding protein)
- ZFAS1 (ZNFX1 antisense RNA 1)
- ZNF770 (zinc finger protein 770)
